Gene list: BRD-K02708799_GSK-1059615_PC3_24_h_0.04_um
Species: Homo sapiens
Database: Harmonizome dataset LINCS L1000 CMAP Signatures of Differentially Expressed Genes for Small Molecules
Set type: small molecule perturbation
Association: gene-small molecule associations by differential expression of gene following small molecule perturbation
Measurement: gene expression by L1000 assay

Increased expression (104):
- 1060P11.3
- ACKR3 (atypical chemokine receptor 3)
- ACTA2 (actin alpha 2, smooth muscle)
- ADH1B (alcohol dehydrogenase 1B (class I), beta polypeptide)
- ANOS1 (anosmin 1)
- AQP1 (aquaporin 1 (Colton blood group))
- ATP9A (ATPase phospholipid transporting 9A)
- BASP1 (brain abundant membrane attached signal protein 1)
- BEX4 (brain expressed X-linked 4)
- BHLHE41 (basic helix-loop-helix family member e41)
- C3 (complement C3)
- CADM1 (cell adhesion molecule 1)
- CAMK2N1 (calcium/calmodulin dependent protein kinase II inhibitor 1)
- CAVIN1 (caveolae associated protein 1)
- CCN1 (cellular communication network factor 1)
- CCN2 (cellular communication network factor 2)
- CDC50B (cell division cycle 50 P4-ATPase accessory subunit B)
- CDH11 (cadherin 11)
- CEACAM5 (CEA cell adhesion molecule 5)
- CEACAM6 (CEA cell adhesion molecule 6)
- COL11A1 (collagen type XI alpha 1 chain)
- COLEC12 (collectin subfamily member 12)
- CPM (carboxypeptidase M)
- CXCL14 (C-X-C motif chemokine ligand 14)
- DKK1 (dickkopf Wnt signaling pathway inhibitor 1)
- DMD (dystrophin)
- DNAJC6 (DnaJ heat shock protein family (Hsp40) member C6)
- DUOX2 (dual oxidase 2)
- DUSP1 (dual specificity phosphatase 1)
- DUSP6 (dual specificity phosphatase 6)
- DYNLT3 (dynein light chain Tctex-type 3)
- ERBB2 (erb-b2 receptor tyrosine kinase 2)
- FAM107A (family with sequence similarity 107 member A)
- FBXO2 (F-box protein 2)
- FOLR1 (folate receptor alpha)
- FOS (Fos proto-oncogene, AP-1 transcription factor subunit)
- FOXO1 (forkhead box O1)
- GAB2 (GRB2 associated binding protein 2)
- GATA6 (GATA binding protein 6)
- GRN (granulin precursor)
- HDAC6 (histone deacetylase 6)
- ID1 (inhibitor of DNA binding 1)
- ID4 (inhibitor of DNA binding 4)
- IRS2 (insulin receptor substrate 2)
- ITGB5 (integrin subunit beta 5)
- JAG1 (jagged canonical Notch ligand 1)
- JUND (JunD proto-oncogene, AP-1 transcription factor subunit)
- KLF9 (KLF transcription factor 9)
- KRT19 (keratin 19)
- KRT7 (keratin 7)
- LAMA4 (laminin subunit alpha 4)
- LAPTM4B (lysosomal protein transmembrane 4 beta)
- LEPR (leptin receptor)
- LGR4 (leucine rich repeat containing G protein-coupled receptor 4)
- LIMCH1 (LIM and calponin homology domains 1)
- LXN (latexin)
- MAFF (MAF bZIP transcription factor F)
- MAP3K5 (mitogen-activated protein kinase kinase kinase 5)
- MARCKS (myristoylated alanine rich protein kinase C substrate)
- MMD (monocyte to macrophage differentiation associated)
- MT1F (metallothionein 1F)
- MXRA5 (matrix remodeling associated 5)
- NEBL (nebulette)
- NEDD9 (neural precursor cell expressed, developmentally down-regulated 9)
- NET1 (neuroepithelial cell transforming 1)
- NR1H2 (nuclear receptor subfamily 1 group H member 2)
- NR2F1 (nuclear receptor subfamily 2 group F member 1)
- PDCD4 (programmed cell death 4)
- PDLIM5 (PDZ and LIM domain 5)
- PIK3IP1 (phosphoinositide-3-kinase interacting protein 1)
- POU2AF1 (POU class 2 homeobox associating factor 1)
- PRSS23 (serine protease 23)
- PTN (pleiotrophin)
- RANBP2 (RAN binding protein 2)
- RAPGEF2 (Rap guanine nucleotide exchange factor 2)
- RARRES1 (retinoic acid receptor responder 1)
- RGS4 (regulator of G protein signaling 4)
- S100P (S100 calcium binding protein P)
- SAT1 (spermidine/spermine N1-acetyltransferase 1)
- SEL1L3 (SEL1L family member 3)
- SELENOP (selenoprotein P)
- SEPTIN2 (septin 2)
- SGK1 (serum/glucocorticoid regulated kinase 1)
- SLC26A2 (solute carrier family 26 member 2)
- SLC39A4 (solute carrier family 39 member 4)
- SNAP25 (synaptosome associated protein 25)
- SORBS2 (sorbin and SH3 domain containing 2)
- SPARCL1 (SPARC like 1)
- SPEN (spen family transcriptional repressor)
- SPOCK1 (SPARC (osteonectin), cwcv and kazal like domains proteoglycan 1)
- SYT1 (synaptotagmin 1)
- TAGLN (transgelin)
- THBS1 (thrombospondin 1)
- TIMP3 (TIMP metallopeptidase inhibitor 3)
- TM4SF1 (transmembrane 4 L six family member 1)
- TMEM255A (transmembrane protein 255A)
- TNFRSF21 (TNF receptor superfamily member 21)
- TPBG (trophoblast glycoprotein)
- TPP1 (tripeptidyl peptidase 1)
- TSPAN13 (tetraspanin 13)
- TXNIP (thioredoxin interacting protein)
- UBQLN2 (ubiquilin 2)
- WDTC1 (WD and tetratricopeptide repeats 1)
- XIST (X inactive specific transcript)

Decreased expression (66):
GPI HTRA1 CREB1 HOPX STK17A NTRK2 RPS5 DDX3Y EIF1AY MLLT11 SERPINE2 CRYAB KRT23 BNIP3 PLAGL1 TOP1 HILPDA TMEM176B HMGCS1 MYBPC1 KRT15 PLOD2 SLC7A11 ANPEP S100A2
CGRRF1 KIT PGK1 SFN SLC39A8 HOXC10 GATM ECI2 EGLN3 CCND2 MATN2 LDHB CA12 ANP32E COTL1 ADD3 ENPP2 TFF3 DPYSL2 SLC38A1 HPRT1 ALCAM PAICS MAPKAPK3 SLC4A4
ODC1 ABCC4 FABP5 CD24 FCER1A PTGDS HERC5 MSMO1 TACSTD2 G0S2 GARRE1 BBOX1 LRIG1 HLA-DQA1 SDHB DBI
